# RPL7L1

Organism: Homo sapiens
Source: CM4AI KOLF21J CRISPRi Gene Perturbation Atlas, Harmonizome

Up-regulated genes (231):
ZNF648, PTEN, CCDC126, DRD5, ERVV-1, BLNK, WDR7, NTN5, SERPINB8, C1orf146, EPOR, LRIT3, PRAP1, FOXC2, NGB, NPIPB8, C3orf38, TCAF1, SIGLEC15, USP32, CXCL16, SPATS1, MLLT3, TMEM230, ADGRF1,
MAGEB2, PITX2, HEXD, INSYN1, REEP1, DNAJB13, APOBEC3A, SPTBN5, RUNX3, PRRT1B, SPINK4, CALHM2, FXYD2, APOC2, FFAR4, RHCG, P2RY13, TF, RSPH1, PCDHGA9, RPL3L, TMEM86B, ADCY4, GSTZ1, PNLIPRP1,
TEX13B, PABPC1L2B, ALX3, ZBED6, SUMO4, XK, TIGD3, AQP8, PGM1, DMP1, PNLIPRP2, MOCS1, SH3TC2, TSHZ1, MBOAT4, SC5D, RSPO1, MT2A, AQP7, ECM1, FOXJ1, AUH, SLC2A5, CBX6, MCL1,
H2AC25, HAMP, MAB21L2, TMT1B, DBX2, MYO7A, DPRX, GCM2, TBC1D26, MUC17, AMMECR1, AGAP2, CIMIP5, SPAG8, TRAF3IP3, DMRTC2, RIPPLY2, SH3RF2, NMUR2, TTLL13, ENTREP1, OR52N5, C2CD4A, INSYN2B, LIMK1,
HS1BP3, PANO1, ANKRD2, PIK3R6, CELF3, DOT1L, RBM24, TDRD10, GJB1, PRSS38, MAP3K8, KCNIP3, RGPD6, MEX3D, MT1A, ZCCHC12, DRC5, ADGRF5, KLK15, DMRT1, TAS1R1, KLLN, NPC1L1, LGALS7B, GPRC5B,
CXCR5, NLRP10, SERPINE3, ZNF541, ATG4A, ATP8B2, SH2D7, DLK1, VSIG1, RNF112, PRTN3, C1orf162, TCFL5, DBH, PAIP1, WFDC8, GAREM2, H4C6, BEND2, CYGB, EIF4E1B, NANOS2, ABCA9, VAV1, C8orf82,
C7orf78, CXCL13, TRIP10, CPB1, OR2AT4, S100G, TRPV3, TMC2, POMC, GPRC6A, SNAI2, TCAF2, SGPP2, SPOUT1, NTNG2, LCN12, PSG3, CCL1, LIPF, MARCOL, OR9Q1, MRPL58, RNH1, ADAM20, KCNF1,
BFSP2, ZNF28, NPBWR1, NHLRC3, CSDC2, DCC, SMKR1, C3AR1, RHOT2, SNX20, SLC8A2, POU2AF1, CSRNP2, CD160, WDR93, SYCE3, POU3F2, COXFA4L2, ADRB2, CIST1, FGF8, TRAM1, LYPD5, FAM181B, B3GALT5,
HSPB9, PLP2, CTAGE9, QPCTL, NR4A3, PSKH2, C2CD4B, MYLK2, NOTUM, FAM229A, ULK1, FABP12, MYT1L, ALDH1A1, CCDC70, HGD, CLEC20A, MDGA1, HPGDS, TMPRSS11A, MT4, CBY2, KCNA2, MRPL23, CPLX3,
HES2, RGL4, FRMD1, APLNR, RS1, EBI3
